Phenylephrine (hydrochloride)_NCI-H1792
Homo sapiens, Harmonizome dataset Tahoe Therapeutics Tahoe 100M Perturbation Atlas

Phenylephrine (hydrochloride) perturbation in NCI-H1792 cell line (Tahoe Therapeutics)

Set type: drug perturbation
Association: gene-drug perturbation associations by differential expression of gene following drug perturbation
Measurement: gene expression by RNA-seq

Increased expression (100):
AKAP12, NAMPT, CXCL8, GOLGA4, FAM13A, RBM39, RICTOR, USP34, STC1, ESYT2, UBR5, KDM2A, RIOK3, NGLY1, ATP13A3, SDK1, PIAS2, P4HA1, PPP2R2A, EIF1, PABPC1, WAC, BASP1, RBPJ, HIF1A,
DLG1, PLOD2, BHLHE40, RAB1A, JMJD1C, ARHGAP5, FHIP1A, FMNL2, PJA2, JARID2, KMT2C, COG5, UBE2E2, CD55, SRP54, MXI1, CNOT2, USP15, ELL2, PELI1, KPNB1, TTC3, KIF5B, KTN1, RAB8B,
SETD5, GFPT1, SEC31A, CHD1, ITCH, RAB5A, ARID4B, MIS18BP1, SPAG9, ITGB1, RAB6A, BIRC3, AP3S1, MARK3, USP3, RNF145, MMAB, SERPINE1, WDR43, DENND4A, PICALM, ITGA2, TPR, LMAN1, BIRC6,
LRRFIP1, MAP2K1, LRRFIP2, BZW1, BTG1, NFAT5, CACNB4, MEF2A, MAP4, ABCA1, ZNF292, EPS8, RSL1D1, TFRC, ADM, KANSL1, NUP58, HSP90AB1, RAI1, ZCCHC7, MBOAT2, TFPI2, RPS6KA3, PTTG1IP, UBA6

Decreased expression (100):
- CD44 (CD44 molecule (IN blood group))
- VIM (vimentin)
- PCBP2 (poly(rC) binding protein 2)
- HSP90B1 (heat shock protein 90 beta family member 1)
- GAPDH (glyceraldehyde-3-phosphate dehydrogenase)
- TMSB10 (thymosin beta 10)
- EEF2 (eukaryotic translation elongation factor 2)
- GLCCI1 (glucocorticoid induced 1)
- NHS (NHS actin remodeling regulator)
- NRG1 (neuregulin 1)
- UBC (ubiquitin C)
- EGFR (epidermal growth factor receptor)
- FN1 (fibronectin 1)
- ETV6 (ETS variant transcription factor 6)
- GPC6 (glypican 6)
- CDH13 (cadherin 13)
- LRMDA (leucine rich melanocyte differentiation associated)
- MAP4K4 (mitogen-activated protein kinase kinase kinase kinase 4)
- NRP1 (neuropilin 1)
- OSMR (oncostatin M receptor)
- IMMP2L (inner mitochondrial membrane peptidase subunit 2)
- HSPA5 (heat shock protein family A (Hsp70) member 5)
- EFNA5 (ephrin A5)
- NTN4 (netrin 4)
- TNNC1 (troponin C1, slow skeletal and cardiac type)
- MCL1 (MCL1 apoptosis regulator, BCL2 family member)
- NCOA7 (nuclear receptor coactivator 7)
- PHLDA1 (pleckstrin homology like domain family A member 1)
- DPYD (dihydropyrimidine dehydrogenase)
- MSRB3 (methionine sulfoxide reductase B3)
- EXOC6B (exocyst complex component 6B)
- ZBTB20 (zinc finger and BTB domain containing 20)
- SIPA1L1 (signal induced proliferation associated 1 like 1)
- MYH9 (myosin heavy chain 9)
- ANTXR2 (ANTXR cell adhesion molecule 2)
- MAP1B (microtubule associated protein 1B)
- ATXN1 (ataxin 1)
- RNF213 (ring finger protein 213)
- SEMA3A (semaphorin 3A)
- MAML2 (mastermind like transcriptional coactivator 2)
- GLIS3 (GLIS family zinc finger 3)
- SRGAP1 (SLIT-ROBO Rho GTPase activating protein 1)
- BCAS3 (BCAS3 microtubule associated cell migration factor)
- SERPINE2 (serpin family E member 2)
- KSR1 (kinase suppressor of ras 1)
- RAD51B (RAD51 paralog B)
- SVIL (supervillin)
- R3HDM2 (R3H domain containing 2)
- FRMD4A (FERM domain containing 4A)
- PTPRK (protein tyrosine phosphatase receptor type K)
- RPL23 (ribosomal protein L23)
- SMAD3 (SMAD family member 3)
- PALM2AKAP2 (PALM2 and AKAP2 fusion)
- STXBP5 (syntaxin binding protein 5)
- KIAA1217 (KIAA1217)
- PITPNC1 (phosphatidylinositol transfer protein cytoplasmic 1)
- PARP14 (poly(ADP-ribose) polymerase family member 14)
- ECE1 (endothelin converting enzyme 1)
- TRPS1 (transcriptional repressor GATA binding 1)
- MAN2A1 (mannosidase alpha class 2A member 1)
- ANTXR1 (ANTXR cell adhesion molecule 1)
- EXOC4 (exocyst complex component 4)
- ATF7 (activating transcription factor 7)
- CAMK1D (calcium/calmodulin dependent protein kinase ID)
- SRRM2 (serine/arginine repetitive matrix 2)
- SYT1 (synaptotagmin 1)
- DCBLD2 (discoidin, CUB and LCCL domain containing 2)
- PKM (pyruvate kinase M1/2)
- VPS13B (vacuolar protein sorting 13 homolog B)
- GRIK5 (glutamate ionotropic receptor kainate type subunit 5)
- ATG7 (autophagy related 7)
- VCL (vinculin)
- UTRN (utrophin)
- ZNF804A (zinc finger protein 804A)
- PRG2 (proteoglycan 2, pro eosinophil major basic protein)
- ANKRD28 (ankyrin repeat domain 28)
- IL1R1 (interleukin 1 receptor type 1)
- PHF14 (PHD finger protein 14)
- WLS (Wnt ligand secretion mediator)
- DUSP16 (dual specificity phosphatase 16)
- STK38L (serine/threonine kinase 38 like)
- DCLK2 (doublecortin like kinase 2)
- TFPI (tissue factor pathway inhibitor)
- NAV2 (neuron navigator 2)
- HEG1 (heart development protein with EGF like domains 1)
- MAML3 (mastermind like transcriptional coactivator 3)
- MAGI2 (membrane associated guanylate kinase, WW and PDZ domain containing 2)
- TNRC18 (trinucleotide repeat containing 18)
- FLNB (filamin B)
- KLF7 (KLF transcription factor 7)
- ASPH (aspartate beta-hydroxylase)
- TGFB1 (transforming growth factor beta 1)
- RBMS1 (RNA binding motif single stranded interacting protein 1)
- TBC1D5 (TBC1 domain family member 5)
- CAMK2D (calcium/calmodulin dependent protein kinase II delta)
- PAPPA (pappalysin 1)
- TBL1X (transducin beta like 1 X-linked)
- EGR1 (early growth response 1)
- BPTF (bromodomain PHD finger transcription factor)
- GLIPR1 (GLI pathogenesis related 1)
